Fingolimod (hydrochloride)_SW48
Homo sapiens, Harmonizome dataset Tahoe Therapeutics Tahoe 100M Perturbation Atlas

Fingolimod (hydrochloride) perturbation in SW48 cell line (Tahoe Therapeutics)

Set type: drug perturbation
Association: gene-drug perturbation associations by differential expression of gene following drug perturbation
Measurement: gene expression by RNA-seq

Increased expression (100):
- PTMA (prothymosin alpha)
- AREG (amphiregulin)
- CD36 (CD36 molecule (CD36 blood group))
- NDRG1 (N-myc downstream regulated 1)
- EZR (ezrin)
- RPS6 (ribosomal protein S6)
- P4HA1 (prolyl 4-hydroxylase subunit alpha 1)
- HSP90AA1 (heat shock protein 90 alpha family class A member 1)
- HSP90AB1 (heat shock protein 90 alpha family class B member 1)
- ESYT2 (extended synaptotagmin 2)
- GPRC5A (G protein-coupled receptor class C group 5 member A)
- RPS2 (ribosomal protein S2)
- MGAT5 (alpha-1,6-mannosylglycoprotein 6-beta-N-acetylglucosaminyltransferase)
- ANXA1 (annexin A1)
- PPFIBP1 (PPFIB scaffold protein 1)
- PABPC1 (poly(A) binding protein cytoplasmic 1)
- GOLGA4 (golgin A4)
- SLC2A1 (solute carrier family 2 member 1)
- PHLDA1 (pleckstrin homology like domain family A member 1)
- EREG (epiregulin)
- GAPDH (glyceraldehyde-3-phosphate dehydrogenase)
- HILPDA (hypoxia inducible lipid droplet associated)
- SERPINB1 (serpin family B member 1)
- LDHA (lactate dehydrogenase A)
- PPP2R2A (protein phosphatase 2 regulatory subunit Balpha)
- KDM6A (lysine demethylase 6A)
- PARD3 (par-3 family cell polarity regulator)
- MARK3 (microtubule affinity regulating kinase 3)
- NR4A2 (nuclear receptor subfamily 4 group A member 2)
- RPL3 (ribosomal protein L3)
- TOP1 (DNA topoisomerase I)
- NPM1 (nucleophosmin 1)
- CPOX (coproporphyrinogen oxidase)
- BRD2 (bromodomain containing 2)
- RNF145 (ring finger protein 145)
- HSPA8 (heat shock protein family A (Hsp70) member 8)
- DDIT4 (DNA damage inducible transcript 4)
- SREBF2 (sterol regulatory element binding transcription factor 2)
- SBF2 (SET binding factor 2)
- DSPP (dentin sialophosphoprotein)
- KMT2C (lysine methyltransferase 2C)
- RAB6A (RAB6A, member RAS oncogene family)
- ERO1A (endoplasmic reticulum oxidoreductase 1 alpha)
- RBPJ (recombination signal binding protein for immunoglobulin kappa J region)
- RPS3 (ribosomal protein S3)
- UBA6 (ubiquitin like modifier activating enzyme 6)
- GNAT3 (G protein subunit alpha transducin 3)
- CHD1 (chromodomain helicase DNA binding protein 1)
- PCBP2 (poly(rC) binding protein 2)
- WAC (WW domain containing adaptor with coiled-coil)
- GCLC (glutamate-cysteine ligase catalytic subunit)
- SNX9 (sorting nexin 9)
- TOP2A (DNA topoisomerase II alpha)
- SYNE2 (spectrin repeat containing nuclear envelope protein 2)
- PNN (pinin, desmosome associated protein)
- ANLN (anillin, actin binding protein)
- RPS12 (ribosomal protein S12)
- KTN1 (kinectin 1)
- ENO1 (enolase 1)
- LAMC2 (laminin subunit gamma 2)
- PKM (pyruvate kinase M1/2)
- HSPA9 (heat shock protein family A (Hsp70) member 9)
- ZNF292 (zinc finger protein 292)
- EIF4G1 (eukaryotic translation initiation factor 4 gamma 1)
- RPL21 (ribosomal protein L21)
- SLMAP (sarcolemma associated protein)
- EPRS1 (glutamyl-prolyl-tRNA synthetase 1)
- PLAUR (plasminogen activator, urokinase receptor)
- BBX (BBX high mobility group box domain containing)
- GBE1 (1,4-alpha-glucan branching enzyme 1)
- ECPAS (Ecm29 proteasome adaptor and scaffold)
- PNISR (PNN interacting serine and arginine rich protein)
- RACK1 (receptor for activated C kinase 1)
- TSC22D2 (TSC22 domain family member 2)
- TXNIP (thioredoxin interacting protein)
- EEF2 (eukaryotic translation elongation factor 2)
- WDR43 (WD repeat domain 43)
- EEF1G (eukaryotic translation elongation factor 1 gamma)
- VEGFA (vascular endothelial growth factor A)
- PDE4B (phosphodiesterase 4B)
- NFKBIA (NFKB inhibitor alpha)
- RPL7A (ribosomal protein L7a)
- TAF15 (TATA-box binding protein associated factor 15)
- CYP51A1 (cytochrome P450 family 51 subfamily A member 1)
- P4HB (prolyl 4-hydroxylase subunit beta)
- RPS18 (ribosomal protein S18)
- SET (SET nuclear proto-oncogene)
- MYO1B (myosin IB)
- DNAJC5 (DnaJ heat shock protein family (Hsp40) member C5)
- KMT2E (lysine methyltransferase 2E (inactive))
- FOSL1 (FOS like 1, AP-1 transcription factor subunit)
- FHIP1A (FHF complex subunit HOOK interacting protein 1A)
- ARHGEF12 (Rho guanine nucleotide exchange factor 12)
- SPAG9 (sperm associated antigen 9)
- KDM2A (lysine demethylase 2A)
- CENPF (centromere protein F)
- NUP58 (nucleoporin 58)
- BNIP3L (BCL2 interacting protein 3 like)
- ZFP36L1 (ZFP36 like 1 zinc finger CCCH-type)
- GARS1 (glycyl-tRNA synthetase 1)

Decreased expression (100):
NCEH1, VCL, EGFR, HMGA2, NAALADL2, HSPA5, MTAP, IMMP2L, PHF14, ATXN1, RPS24, LAMA4, EHBP1, SEPTIN9, CD55, SERINC5, EIF4G3, CDK13, RAB10, AHNAK, FHL2, DCBLD2, DOCK5, CUX1, SMYD3,
ABR, BICD1, TENM3, ITPKC, SMAD3, PATJ, PPP3CA, SGPP2, NFE2L2, ITFG1, CCND1, PPP1R9A, SGMS2, YAP1, IARS1, EVA1C, ITGA2, EXOC4, LPP, RAD51B, FBXW7, LRP8, AOPEP, SKAP1, CMIP,
CHCHD3, TBC1D22A, KITLG, RPL35A, MAP3K14, LOC102724023, CDKAL1, CRISPLD2, VPS54, ARID1B, SPON1, STAT1, TBC1D5, EXOC6B, TRAPPC9, CCSER1, BCAS3, VWA8, TNS3, FBXL17, SLCO1B3, AGPAT3, PIBF1, ATXN7L1, KLF6,
SPRED2, ARF1, TNRC6B, SPIDR, RPLP1, ANXA3, TYW1B, YLPM1, PCNX4, PRKDC, UGGT2, HERC4, MYOF, RABGEF1, ATG7, RPS4X, CMSS1, COMMD10, ERI2, DIP2B, EMP1, ZNF518A, DDX10, PARD3B, AK1
